Organism: Homo sapiens
Source: Harmonizome dataset Carcinogenome Chemical Perturbation Carcinogenicity Signatures
Set type: small molecule perturbation
Association: gene-small molecule perturbation associations by differential expression of gene following small molecule perturbation
Measurement: gene expression by L1000 assay

Increased expression (17):
- SLC37A4 (solute carrier family 37 member 4)
- SMIM40 (small integral membrane protein 40)
- ADO (2-aminoethanethiol dioxygenase)
- LAGE3 (L antigen family member 3)
- KDM5D (lysine demethylase 5D)
- EPHB2 (EPH receptor B2)
- EIF1AY (eukaryotic translation initiation factor 1A Y-linked)
- DDX10 (DEAD-box helicase 10)
- TBX2 (T-box transcription factor 2)
- DDX3Y (DEAD-box helicase 3 Y-linked)
- EDN1 (endothelin 1)
- TRAPPC4 (trafficking protein particle complex subunit 4)
- HBA1 (hemoglobin subunit alpha 1)
- CCL22 (C-C motif chemokine ligand 22)
- IMPA2 (inositol monophosphatase 2)
- SETD3 (SET domain containing 3, actin N3(tau)-histidine methyltransferase)
- USP9Y (ubiquitin specific peptidase 9 Y-linked)

Decreased expression (19):
LAP3, UFM1, SUPV3L1, PFN1, PSIP1, KDM5C, THAP11, MTERF3, ZRSR2, THOC1, TRIB3, LOC124905557, IL33, NLRP1, PUDP, MSN, ITIH2, PPIB, GYG2

Set: CRCGN017_MCF10A.TP53.M_24H:J12
caprolactam 11.09 um perturbation at 24 h in MCF10A.TP53.M (Carcinogenome)
